Organism: Homo sapiens
Source: Harmonizome dataset CMAP Signatures of Differentially Expressed Genes for Small Molecules
Set type: small molecule perturbation
Association: gene-small molecule associations by differential expression of gene following small molecule perturbation
Measurement: gene expression by microarray

Increased expression (99):
ABI2 ADCY6 AHCYL2 ALDH4A1 ATM BCKDHB BMP1 C11orf21 C6orf47 CALCOCO1 CCDC134 CCDC186 CCNO CD209 CD44 CDC25C CDC42 CEP250 CPPED1 CYP1A2 DMTN DOCK9 DSC3 DSCAM DYSF
ELOVL5 ELP1 EPHA1 ERN2 FAM131A FGF2 FGFR4 FUT4 GOLGA8A GON4L HOXC4 IDS IFT140 IL12RB1 KCNH2 KLF9 KLHL25 LAMA4 LRRFIP1 LYST MMP16 MPPE1 MRTFA MUSK NAB2
NDRG3 NDUFAF5 NEURL1 NKX3-2 NPFFR1 NTRK1 NUP214 NUP88 PACS1 PIBF1 PKD1 PLEC POFUT1 POU4F1 PPP1R9A PRLR PRUNE2 PSG1 PTGER3 RABGAP1L RHOQ RIN2 RTEL1 S100A4 SCAND2P
SECTM1 SEMA4A SLC39A9 SNCG SOAT1 SOD2 SOX4 SSPN STK17B SYMPK TAB1 TGFA TIMM17A TLE2 TMEM231 TMOD1 TNFRSF10B UBA6 UBE3B VARS1 VEGFB WNT16 ZBTB14 ZNF362

Decreased expression (98):
FZD2, ANKZF1, MB, GRAMD4, TCTN2, SOX12, ZBED1, RAB8B, RAB33B, H2AC13, COL9A2, IFT70A, RHPN1-AS1, ZDHHC24, GPATCH3, RNF123, SMCO4, ZFP36, CLUHP3, MAP1S, UBIAD1, IRF2BP1, CAPN15, SGMS1, INPP5K,
XKR8, ZBED8, COBL, CHKB, DNAJC24, C14orf132, MAPKBP1, ADAM15, NUP42, COQ6, GPRC5C, CEP97, ITPRID2, PIN1, TRAIP, PMP22, PLCG2, FAM86C1P, SHPK, NPM3, TRAPPC14, ASPHD1, GNL1, TRAF6, TMEM115,
CLDN9, ZNHIT2, TUBA3C, KRT86, PAFAH1B2, SYNGR3, RPAP2, COCH, GUCY1B2, ZNF254, SULT2B1, METTL25B, STAG3, PRKAB2, ANKEF1, ARHGEF5, IPPK, TMEM131L, FBXL15, AXIN1, KBTBD4, SNORA21, UGGT2, DDX54, ZNF552,
GLB1L2, SLC25A23, GLI3, SLC16A2, MAST3, BEX4, NECAB3, CFD, DGCR11, MINDY3, IRF7, HLA-DRB1, DAPP1, STK16, FANCF, ISYNA1, SUPT3H, SNX16, JUNB, VPS39, CWF19L1, TDRD7, FBXL6

Gene set: suxibuzone-7163
